LJP005 A549 24H-trametinib-10
Homo sapiens, Enrichr library LINCS L1000 Chem Pert

Set type: genes differentially expressed after treatment with a drug or compound
Resource: https://clue.io/

Up-regulated or higher (130):
- ABHD4 (abhydrolase domain containing 4, N-acyl phospholipase B)
- ABLIM1 (actin binding LIM protein 1)
- ADARB1 (adenosine deaminase RNA specific B1)
- ADIRF (adipogenesis regulatory factor)
- AHNAK (AHNAK nucleoprotein)
- AKR1C1 (aldo-keto reductase family 1 member C1)
- AKR1C2 (aldo-keto reductase family 1 member C2)
- ASS1 (argininosuccinate synthase 1)
- ATF3 (activating transcription factor 3)
- ATP2B4 (ATPase plasma membrane Ca2+ transporting 4)
- AVPI1 (arginine vasopressin induced 1)
- BBOX1 (gamma-butyrobetaine hydroxylase 1)
- BNIP3L (BCL2 interacting protein 3 like)
- BST2 (bone marrow stromal cell antigen 2)
- BTG1 (BTG anti-proliferation factor 1)
- CAT (catalase)
- CCNG2 (cyclin G2)
- COL1A1 (collagen type I alpha 1 chain)
- COL2A1 (collagen type II alpha 1 chain)
- COL9A3 (collagen type IX alpha 3 chain)
- CRYAB (crystallin alpha B)
- CX3CL1 (C-X3-C motif chemokine ligand 1)
- CYP4B1 (cytochrome P450 family 4 subfamily B member 1)
- DCN (decorin)
- DEPP1 (DEPP autophagy regulator 1)
- DNAJB2 (DnaJ heat shock protein family (Hsp40) member B2)
- DSP (desmoplakin)
- DUSP1 (dual specificity phosphatase 1)
- DUSP14 (dual specificity phosphatase 14)
- EFNA1 (ephrin A1)
- EPS8L2 (EPS8 signaling adaptor L2)
- F13A1 (coagulation factor XIII A chain)
- FADS3 (fatty acid desaturase 3)
- FDFT1 (farnesyl-diphosphate farnesyltransferase 1)
- FOLR1 (folate receptor alpha)
- FOSB (FosB proto-oncogene, AP-1 transcription factor subunit)
- FOSL2 (FOS like 2, AP-1 transcription factor subunit)
- FOXO1 (forkhead box O1)
- FXYD3 (FXYD domain containing ion transport regulator 3)
- GADD45B (growth arrest and DNA damage inducible beta)
- GDPD5 (glycerophosphodiester phosphodiesterase domain containing 5)
- GLS (glutaminase)
- GLUL (glutamate-ammonia ligase)
- GPER1 (G protein-coupled estrogen receptor 1)
- GRAMD2B (GRAM domain containing 2B)
- HMOX1 (heme oxygenase 1)
- HOXA5 (homeobox A5)
- IFI27 (interferon alpha inducible protein 27)
- IGFBP7 (insulin like growth factor binding protein 7)
- IL32 (interleukin 32)
- IRF6 (interferon regulatory factor 6)
- KLK5 (kallikrein related peptidase 5)
- KRT14 (keratin 14)
- KRT17 (keratin 17)
- KRT5 (keratin 5)
- LAMA3 (laminin subunit alpha 3)
- LAMB2 (laminin subunit beta 2)
- LOX (lysyl oxidase)
- MAF (MAF bZIP transcription factor)
- MAOA (monoamine oxidase A)
- MATN2 (matrilin 2)
- MINDY1 (MINDY lysine 48 deubiquitinase 1)
- MT1F (metallothionein 1F)
- MT1M (metallothionein 1M)
- MT1X (metallothionein 1X)
- MVP (major vault protein)
- NCOA4 (nuclear receptor coactivator 4)
- NDRG1 (N-myc downstream regulated 1)
- NFIL3 (nuclear factor, interleukin 3 regulated)
- NREP (neuronal regeneration related protein)
- NUPR1 (nuclear protein 1, transcriptional regulator)
- OBSL1 (obscurin like cytoskeletal adaptor 1)
- OLFML2A (olfactomedin like 2A)
- OPTN (optineurin)
- ORAI3 (ORAI calcium release-activated calcium modulator 3)
- OXTR (oxytocin receptor)
- PDGFA (platelet derived growth factor subunit A)
- PDGFD (platelet derived growth factor D)
- PDZK1IP1 (PDZK1 interacting protein 1)
- PHYH (phytanoyl-CoA 2-hydroxylase)
- PIK3IP1 (phosphoinositide-3-kinase interacting protein 1)
- PNRC1 (proline rich nuclear receptor coactivator 1)
- POSTN (periostin)
- PPP1R13B (protein phosphatase 1 regulatory subunit 13B)
- PXDN (peroxidasin)
- PYCARD (PYD and CARD domain containing)
- RAB9A (RAB9A, member RAS oncogene family)
- RASSF2 (Ras association domain family member 2)
- RBKS (ribokinase)
- RHOB (ras homolog family member B)
- RHOQ (ras homolog family member Q)
- RNASE1 (ribonuclease A family member 1, pancreatic)
- S100A10 (S100 calcium binding protein A10)
- SAT1 (spermidine/spermine N1-acetyltransferase 1)
- SCARB1 (scavenger receptor class B member 1)
- SCD (stearoyl-CoA desaturase)
- SELENBP1 (selenium binding protein 1)
- SEMA6A (semaphorin 6A)
- SERPINE1 (serpin family E member 1)
- SFXN3 (sideroflexin 3)
- SGK1 (serum/glucocorticoid regulated kinase 1)
- SLC6A8 (solute carrier family 6 member 8)
- SNAI2 (snail family transcriptional repressor 2)
- SNN (stannin)
- SOD2 (superoxide dismutase 2)
- SOX4 (SRY-box transcription factor 4)
- SPARC (secreted protein acidic and cysteine rich)
- SPATA20 (spermatogenesis associated 20)
- SPINK2 (serine peptidase inhibitor Kazal type 2)
- SPON2 (spondin 2)
- ST6GALNAC2 (ST6 N-acetylgalactosaminide alpha-2,6-sialyltransferase 2)
- STAP2 (signal transducing adaptor family member 2)
- STAT3 (signal transducer and activator of transcription 3)
- STAT6 (signal transducer and activator of transcription 6)
- SULT1A1 (sulfotransferase family 1A member 1)
- SULT1A2 (sulfotransferase family 1A member 2)
- SYNGR3 (synaptogyrin 3)
- SYNPO (synaptopodin)
- TAGLN2 (transgelin 2)
- TAX1BP3 (Tax1 binding protein 3)
- TMT1A (thiol methyltransferase 1A)
- TNFSF13 (TNF superfamily member 13)
- TPD52L1 (TPD52 like 1)
- TRAM2 (translocation associated membrane protein 2)
- TRIM29 (tripartite motif containing 29)
- TSKU (tsukushi, small leucine rich proteoglycan)
- TXNIP (thioredoxin interacting protein)
- VAMP8 (vesicle associated membrane protein 8)
- VAT1 (vesicle amine transport 1)
- YPEL5 (yippee like 5)

Down-regulated or lower (148):
PKIA, NFATC3, GGCT, POPDC3, RAD51C, PTPN12, TMEM97, IER3, DUSP4, PLK4, RFC5, CDC25A, CHEK1, TMEM158, SHCBP1, CKLF, C7, DSCC1, RFC3, CPOX, MCM7, TFPI2, LMNB2, ASF1B, ATAD2,
CDC6, SPC25, RFC2, CEACAM1, ORC6, UBE2C, USP1, NSD2, H2AX, RFC4, LIF, UBE2S, NEIL3, CHEK2, HMGA1, FANCI, DTL, SLC35F2, CCNF, SPRY1, MALL, PMAIP1, SPRY4, GINS2, KIF14,
SNAP25, HES1, COQ8A, CDC20, RGS2, SERPINE2, STEAP1, ID1, GRWD1, ETV1, ECT2, LTF, PLK1, AURKA, TYMS, MCM10, CXCL1, MAD2L1, CLGN, STX1A, HNRNPD, PDE4B, EXO1, MFAP4, PHLDA1,
ISL1, NR2F1, NPY, DUSP5, PFAS, TSPAN8, SPRED2, GDF15, PRKCH, NCAPG, KIF18B, SFRP1, TNC, CXCL8, FEN1, ETV5, LGR5, MCM5, SUV39H1, PRIM2, BRCA1, TIPIN, CCDC86, MLPH, CDK1,
CCNA2, TACC3, NT5E, DBF4, HMGA2, NTS, LYZ, ASRGL1, SLC7A8, PCSK1, MUC5B, MCM4, FABP5, AGR2, SKP2, PRSS3, GNG11, BIRC5, CCP110, ST3GAL5, IGF2BP3, SYT1, POLR1G, LIG1, GALNT6,
ITGB5, ZWINT, IGFBP4, MKI67, HJURP, DKK1, FOSL1, RAP1GAP, DUSP6, PRPF4, STC1, TFAP2B, CCND1, CENPE, SPRY2, ETV4, TRIP13, MYBL2, MCM3, IL1R2, ENC1, BCHE, NAV3
